VCX3A
Homo sapiens, CM4AI KOLF21J CRISPRi Gene Perturbation Atlas, Harmonizome

Up-regulated genes (222):
AASS ABCA9 ABCB11 ABCC11 ABCG8 ACSS3 ADAM12 ADAMTS18 ADAMTSL2 ADRB3 AK4 ALAS2 AMHR2 AMN ARHGAP33 ARMH4 ASCL3 BAAT BMP3 BNIP1 BRD3 BTBD16 C19orf67 C1QL2 C3orf80
C4orf50 C5AR2 C6orf163 C6orf58 CAGE1 CALM2 CARD9 CASR CBLC CCDC184 CCN3 CD27 CDKN2C CEBPA CFAP47 CHRM1 CKS1B CLDN4 CMTM2 CNTN3 COL6A5 COX7A1 COXFA4L3 CPEB4 CRIP2
CTH CTXND1 CYP2A6 CYP4Z1 DHFR DLX4 DYNAP EBI3 EFCAB12 EGLN1 EXOC3L4 EZHIP FAM9C FBXO39 FCER1G FGF1 FOSB FPR1 FPR3 GABRR1 GABRR2 GALK1 GATA4 GGN GJB3
GOLGA8H GPR17 GPR35 GPR78 GREM1 H3-7 H3C13 HERC2 HLX HMGCLL1 HPX HS3ST5 IBSP IL11RA IL36R IMPG2 ITIH6 KAZALD1 KCNF1 KCNJ8 KCNMB1 KLK15 KLK5 KLK7 KLRF1
LBHD1 LCN15 LIX1 LOC124906010 LORICRIN LPAR5 LRRC26 LY6K LY6L MAP3K19 MEIKIN MEIOSIN MORF4L1 MS4A12 MSANTD1 MYZAP NDRG1 NET1 NETO2 NGB NLRP1 NMUR1 NOBOX NPIPB15 NPM2
NR4A2 NRSN2 NT5DC4 NXPH3 ODAD2 OR2A14 OR52E4 OTOR PADI4 PAX3 PGM5 PHAF1 PKHD1L1 PLAU PLIN1 PLOD2 PMP2 PNLIPRP1 POFUT3 POMC POP4 POTEI PPBP PPP1R27 PRAM1
PRKCSH PRR15L PRRC1 PSKH2 PSMA8 PTGER2 RASL11A RBBP8NL RBM12B RGS8 RHCG RHOU RLN1 RNASE1 RNASE4 ROBO1 RPUSD2 RSPH10B2 RSPO3 S100A5 SAP30 SBSN SCG2 SCRT2 SDR42E2
SERPINA10 SLC22A14 SLC25A34 SLC30A10 SLC36A2 SLC6A3 SLCO1C1 SLFN12L SMIM22 SMPDL3A SP4 SPAM1 SPATA31E1 SPDYE2B SPTSSA ST6GALNAC2 STK32A STRIT1 SYBU TAFA1 TBPL2 TBX4 TFIP11 TG THTPA
TIMM17B TLR7 TMEM132E TMEM200C TMIGD3 TMPRSS4 TNNT1 TOM1 TRIM38 TRIM7 TSSK6 UBA7 UCHL5 USP26 VIRMA WDSUB1 WNT3A YWHAZ ZMAT1 ZNF396 ZNF492 ZNF547
